Organism: Homo sapiens
Source: Enrichr library Old CMAP
Set type: genes differentially expressed after treatment with a drug or compound
Resource: http://www.broadinstitute.org/cmap/

Up-regulated or higher (100):
- DUSP10 (dual specificity phosphatase 10)
- PIM1 (Pim-1 proto-oncogene, serine/threonine kinase)
- ALOXE3 (arachidonate epidermal lipoxygenase 3)
- H2AC8 (H2A clustered histone 8)
- H2BC21 (H2B clustered histone 21)
- PMAIP1 (phorbol-12-myristate-13-acetate-induced protein 1)
- KITLG (KIT ligand)
- KRT16 (keratin 16)
- TMEM40 (transmembrane protein 40)
- CDKN1A (cyclin dependent kinase inhibitor 1A)
- H2BC10 (H2B clustered histone 10)
- SQSTM1 (sequestosome 1)
- ARC (activity regulated cytoskeleton associated protein)
- DHRS9 (dehydrogenase/reductase 9)
- CLU (clusterin)
- SOX4 (SRY-box transcription factor 4)
- NR3C2 (nuclear receptor subfamily 3 group C member 2)
- H3C10 (H3 clustered histone 10)
- KRT33A (keratin 33A)
- CDKN1C (cyclin dependent kinase inhibitor 1C)
- CLDN1 (claudin 1)
- TEX14 (testis expressed 14, intercellular bridge forming factor)
- CCL20 (C-C motif chemokine ligand 20)
- PDLIM5 (PDZ and LIM domain 5)
- RGS4 (regulator of G protein signaling 4)
- IL33R (interleukin 33 receptor)
- CITED2 (Cbp/p300 interacting transactivator with ED-rich tail 2)
- DHRS2 (dehydrogenase/reductase 2)
- ADAMTS1 (ADAM metallopeptidase with thrombospondin type 1 motif 1)
- PPP1R15A (protein phosphatase 1 regulatory subunit 15A)
- MT1H (metallothionein 1H)
- CXCL2 (C-X-C motif chemokine ligand 2)
- KRTAP4-7 (keratin associated protein 4-7)
- SLC30A1 (solute carrier family 30 member 1)
- NR4A3 (nuclear receptor subfamily 4 group A member 3)
- CBLB (Cbl proto-oncogene B)
- CXCL3 (C-X-C motif chemokine ligand 3)
- H2BC7 (H2B clustered histone 7)
- PTGS2 (prostaglandin-endoperoxide synthase 2)
- AKAP12 (A-kinase anchoring protein 12)
- RUNX1 (RUNX family transcription factor 1)
- FGF5 (fibroblast growth factor 5)
- YOD1 (YOD1 deubiquitinase)
- ZNF350 (zinc finger protein 350)
- HLX (H2.0 like homeobox)
- BDNF (brain derived neurotrophic factor)
- TXNIP (thioredoxin interacting protein)
- LIF (LIF interleukin 6 family cytokine)
- H2BC4 (H2B clustered histone 4)
- NGF (nerve growth factor)
- GLS (glutaminase)
- COL4A6 (collagen type IV alpha 6 chain)
- TUFT1 (tuftelin 1)
- H2BC6 (H2B clustered histone 6)
- H2BC11 (H2B clustered histone 11)
- BMP2 (bone morphogenetic protein 2)
- SYBU (syntabulin)
- SAMD4A (sterile alpha motif domain containing 4A)
- RASSF1 (Ras association domain family member 1)
- IL12A (interleukin 12A)
- ETS2 (ETS proto-oncogene 2, transcription factor)
- DIO2 (iodothyronine deiodinase 2)
- MAST4 (microtubule associated serine/threonine kinase family member 4)
- UTP25 (UTP25 small subunit processome component)
- TNFAIP3 (TNF alpha induced protein 3)
- INHBA (inhibin subunit beta A)
- SGK1 (serum/glucocorticoid regulated kinase 1)
- OASL (2'-5'-oligoadenylate synthetase like)
- H3C2 (H3 clustered histone 2)
- HDAC9 (histone deacetylase 9)
- PTHLH (parathyroid hormone like hormone)
- STC2 (stanniocalcin 2)
- KRT34 (keratin 34)
- DIO3 (iodothyronine deiodinase 3)
- C1orf116 (chromosome 1 open reading frame 116)
- KRTAP2-4 (keratin associated protein 2-4)
- ZBTB43 (zinc finger and BTB domain containing 43)
- ST6GALNAC5 (ST6 N-acetylgalactosaminide alpha-2,6-sialyltransferase 5)
- IL6 (interleukin 6)
- KRT17 (keratin 17)
- ARL14 (ARF like GTPase 14)
- DUSP1 (dual specificity phosphatase 1)
- NEAT1 (nuclear paraspeckle assembly transcript 1)
- HAS2 (hyaluronan synthase 2)
- CREB5 (cAMP responsive element binding protein 5)
- SPRY2 (sprouty RTK signaling antagonist 2)
- KLF6 (KLF transcription factor 6)
- H2BC8 (H2B clustered histone 8)
- HBEGF (heparin binding EGF like growth factor)
- H4C8 (H4 clustered histone 8)
- MAFF (MAF bZIP transcription factor F)
- ARID5B (AT-rich interaction domain 5B)
- IL24 (interleukin 24)
- H2AC11 (H2A clustered histone 11)
- AEN (apoptosis enhancing nuclease)
- ATF3 (activating transcription factor 3)
- IL11 (interleukin 11)
- ADM (adrenomedullin)
- H2AC25 (H2A clustered histone 25)
- KLF4 (KLF transcription factor 4)

Down-regulated or lower (100):
IGSF3 C1R APOL6 ALPK1 FZD3 LIMS2 P2RY2 SALL2 RAB3A PPARG ANG CPEB1 CBR3 TRIB2 PODXL ZNF862 CYP2R1 COL6A3 TBL1XR1 USB1 PRR15L CERK PRAME GPR137B PLEKHO1
MTARC1 PALMD DNAJC22 BMP4 TNFSF15 FUT8 FBXO2 LARP6 NR2F6 TLR2 LMNB1 MANSC1 LINC01963 NDE1 ITPKB JHY WNT5A SUOX NOD1 FBXO31 ST3GAL5 SLC17A5 IFIT1 HOXA10 NINJ1
ARMC7 PDZD2 EEIG1 SKP2 EFNA4 FZD2 TXK MXD3 HEY1 PLSCR4 SH3TC2 KCNS3 ABCC5 ID1 PCOLCE ZNF318 PTPRU ZNF767P SLC37A1 ARB2A NUAK1 CCNO SOX12 PSRC1 PPM1H
UBL4A PLEKHG6 ATG16L1 BBC3 CDC50A CHRM3 EPN3 LOC730101 BMPR1A RHOBTB2 FBXL7 CDH7 SLC35C1 CMKLR2 SCARA3 SAP30L-AS1 HOXA4 SORL1 BAHCC1 SLC9A7 LYPD3 ALDH3A1 SULT2B1 CHAC1 RPP25

Gene set: lycorine-3808
